CRCGN014_HEPG2_24H:O13
Homo sapiens, Harmonizome dataset Carcinogenome Chemical Perturbation Carcinogenicity Signatures

1-hydroxyanthraquinone 40.0 um perturbation at 24 h in HEPG2 (Carcinogenome)

Set type: small molecule perturbation
Association: gene-small molecule perturbation associations by differential expression of gene following small molecule perturbation
Measurement: gene expression by L1000 assay

Increased expression (19):
MYLK, MLLT11, ABCC5, BZW2, RRS1, STIMATE, MEF2C, CYCS, MAP7, ADO, CNPY3, TRIM13, NFIL3, FZD7, PRR15L, P4HTM, TMEM109, TEX2, LCN2

Decreased expression (15):
- CDKN1B (cyclin dependent kinase inhibitor 1B)
- ST6GALNAC2 (ST6 N-acetylgalactosaminide alpha-2,6-sialyltransferase 2)
- PKIG (cAMP-dependent protein kinase inhibitor gamma)
- NGRN (neugrin, neurite outgrowth associated)
- ZNF586 (zinc finger protein 586)
- PPP2R3C (protein phosphatase 2 regulatory subunit B''gamma)
- LDHD (lactate dehydrogenase D)
- TARBP1 (tRNA guanosine 2 -O-methyltransferase TARBP1)
- RFC2 (replication factor C subunit 2)
- GDF15 (growth differentiation factor 15)
- CCNB2 (cyclin B2)
- YTHDF1 (YTH N6-methyladenosine RNA binding protein F1)
- DDX3Y (DEAD-box helicase 3 Y-linked)
- IARS2 (isoleucyl-tRNA synthetase 2, mitochondrial)
- LYPLA1 (lysophospholipase 1)
